# KISS1R knockdown 96h MCF7

Organism: Homo sapiens
Source: Enrichr library L1000 Kinase and GPCR Perturbations
Set type: genes differentially expressed after knockdown, knockout, mutation or overexpression of the named gene
Resource: https://clue.io/

Up-regulated or higher (300):
AANAT, ABHD18, ACBD4, ACTL7A, AGRP, AOC2, AP5Z1, APOO, ARAP3, ARHGEF2, ASCL3, ATG10, ATP6V1D, BCAN, BCAP29, BORCS8, BTG2, BTN2A1, C1orf159, C8orf44, CA5B, CACNA1B, CADM1, CALML3, CAMK2A,
CANT1, CCDC15, CCDC30, CD300C, CEACAM3, CETN1, CFAP410, CFAP74, CHD2, CHD5, CHRM3, CLCF1, CLOCK, CMKLR1, CNKSR1, CNTN2, COQ8A, CRHR2, CRLF3, CUL3, CXXC1, CYRIB, DAZAP1, DDX1, DDX31,
DDX60, DHX35, DKFZP547G183, DMWD, DOCK1, DRD5, DUX1, ECHDC3, EDRF1, EFR3B, EIF3I, ELL, EN2, ENDOU, ENTPD6, EPB41L5, EPHA3, EPM2A, ESF1, EVL, EXOC7, FAAP24, FAM174B, FARP2, FBXO9,
FBXW2, FEM1C, FGF7, FOXJ1, FZR1, GABRB2, GARRE1, GBF1, GBX1, GCN1, GH2, GJA8, GJC2, GK, HCP5, HECW1, HGC6.3, HMGCL, HOXA6, HS3ST1, HSPA4, HTR2C, HTR5A, ICAM1, IFI35,
IFT122, IGH, IL1A, IL1RAPL1, IL1RN, IL25, IL36G, INE1, IQCK, IQGAP1, JAK2, KHDC4, KIAA0485, KIR2DL1, KIR3DL1, KLHDC2, KLHL28, KLK13, KRT32, KRT38, KRT8, LAMP2, LAMTOR5, LIMK1, LIMK2,
LOC100272228, LOC100506168, LOC100508797, LOC729164, LONP2, LRRC40, LTN1, MAK, MAP2K5, MARCHF7, MATR3, MBD4, MC5R, MDN1, ME2, MFAP1, MGAT5, MGRN1, MICALL1, MKLN1, MMP11, MNAT1, MORF4L2, MRPL35, MRPS12,
MTNR1B, MTREX, MUS81, MYH14, MYL10, MYL3, MYOD1, MZF1, N4BP2L1, NAA11, NAB2, NCAPH2, NDOR1, NDUFAB1, NDUFB7, NEURL1, NFIC, NKX3-2, NOS1, NPAS2, NPTXR, NR0B2, NSMCE4A, NTRK3, OCRL,
OPRK1, OR1E1, OSBPL1A, OSGIN1, OVOL1, P4HB, PDE4C, PEX11A, PGK1, PI3, PICK1, PIK3C2A, PLAAT2, PLPPR3, PNOC, PNRC1, POLR2J4, POLR3E, POM121L2, PPP3CB, PRDM13, PRKCG, PRPF19, PRPF31, PRR14L,
PRR34, PRRC2A, PSG11, PSMC6, PTDSS2, QPCTL, RAB4B, RAI1, RANBP9, RCVRN, RFC1, RGS3, RHCG, RIOK3, RLBP1, RNF167, RORB, RPA4, RPL32, RPL9, RPLP1, RPS16, RPS23, RPS24, RPS3A,
RRN3P1, RYR2, SHPK, SHTN1, SIGLEC7, SLC13A2, SLC27A3, SLC4A1AP, SLC4A5, SLC67A1-AS, SLC6A7, SLC9A1, SLURP1, SMAD5, SNX29, SOX3, SP100, SPATS2L, SPP1, SQOR, SRGAP3, SSBP2, SSTR2, SSTR3, STAMBP,
STX1A, SYF2, SYT12, TAF1, TAP2, TBC1D29P, TBL2, TBX6, TESK2, TEX13B, TLX1, TMED5, TMEM238L, TMEM74B, TNFRSF14, TNFSF14, TPSG1, TPT1, TRAF1, TRBC2, TRIM21, TSC1, TUB, TULP2, TWF1,
UBE2A, UBE2H, UBL5, UBR2, UNC5C, UTP6, WDR46, WDR76, WNT2B, WNT6, WWC3, ZBP1, ZBTB22, ZBTB7A, ZC3H7B, ZCCHC4, ZCWPW1, ZNF337, ZNF358, ZNF451, ZNF500, ZNF573, ZNF587, ZNF654, ZNF75D

Down-regulated or lower (300):
RPS2, TUBA3C, CYLC2, KDELR3, CD28, SLC22A2, LIME1, LOC1720, RNASEH2A, LARP4B, HHAT, ERCC1, SMURF2, MRE11, PRR7, LMO7, NSUN7, FGF8, MRM1, PCBD1, BTF3P11, ACKR1, SCCPDH, PRND, AMT,
SMG5, CCDC144A, IFRD2, HPS1, HAUS3, CDH20, RNF185, TGDS, GSC2, SMG9, PADI4, ADAM22, ITGB8, TMEM109, RPS13, RBMXL2, AGBL2, SLC22A17, LRRC14, PRDM9, AVL9, FSCN2, CRYBA1, NMRK2, SLC2A11,
CCDC198, GPR137, ERGIC3, POU3F4, POU3F1, RRP1, DERL1, PGAP4, ARHGAP24, CALCR, SLC15A1, SBSPON, MAPKAPK5-AS1, SLC43A1, CATSPERZ, PTH, DCLRE1A, LOC51145, APLNR, ZFP69B, CLCA3P, SERPINA4, INSRR, NSD3, ULK4,
PLXNB2, XPNPEP1, SCLY, MLNR, SLC39A6, ICMT, NUFIP1, ONECUT1, SOX1, SPATA31C2, ADM2, KNL1, FADS3, DNAJC9, AREL1, PAWR, AP4E1, LORICRIN, ZNF134, SIGLEC8, DOK4, GTF2A2, EFEMP2, FBXO24, ZNF334,
PNMA2, SH2D3A, HAND1, TONSL, SP4, DSN1, SLC37A1, CHRNB4, SEMA3E, LARS2, CFHR5, LBX1, MAGOH2P, CTSV, ZNF324B, DMC1, NCLN, MBL1P, RAVER2, FAM135A, MTCH2, SMPD1, TFAM, TMOD2, DDX19A,
GCM2, KCNJ13, TAS2R7, EFCAB14, LINC00837, FLT3LG, KIF24, GNAT3, IFNA5, KIN, ZNF200, IL5RA, CFAP43, TRAM2, LARGE1, USP14, MIA2, MLYCD, KPNA2, ZNF460, NRDE2, SRM, PCYT2, NOX3, GSN-AS1,
PACS2, FAM163A, TTI2, MIS18A, FOXN3, PNLIPRP1, NDUFS3, OR7E87P, ZHX3, DCAF17, DHFR, TOP3A, GNRHR, OPRM1, TEX30, FLJ13224, CERNA1, STMN1, IFNA17, GARNL3, AFM, IRGC, YY2, KCND1, ANAPC1,
OTULINL, H4C6, LAG3, ATXN3L, TEDC2, MNMIP1, ADGB, HEXA-AS1, MYL6B, RFPL1, DCUN1D1, MTHFR, NAGLU, DIAPH3, KRTAP2-4, EFNA5, BAIAP2L2, DUS4L, ACP2, AMOT, NAA80, OSGIN2, MGC4859, TSBP1, TTTY2,
RPGRIP1L, ZNF234, ANTKMT, MNT, DHPS, HLA-DQB1, TBKBP1, INHBB, MAP7D3, PRDM8, ZFP30, ABCB6, HNF1B, CHRNA2, CSTF2, HPR, ZSCAN32, SENP3, GTF2A1, MYCNOS, ASB4, GLRA2, RNF2, SYCP1, MTHFS,
MTSS1, PCDHGA10, SMARCAL1, ZNF549, KIR3DX1, KRTAP4-7, ITGB5, ADIRF, SENP5, SLC7A1, IL12B, SCN5A, CTAGE1, VENTXP1, CCDC28B, TROAP, EGFL6, TIMM23, SCN11A, AP2B1, MSH4, TBX5, KLRD1, DGKE, USH2A,
GALK1, MST1, LYL1, BORA, H1-1, NDC1, RFC4, RND3, MMP20, PRM1, PVR, SH2D1A, KIF1C, IFNA1, SPO11, FPGS, SSTR5, PCDHGB6, CASKIN2, TEX12, CAD, MDH2, CPLANE1, PIK3R2, DKFZP434C153,
CHML, KDM4D, SLC25A32, PTGDR, GNL3LP1, SEMA3G, PAPOLB, AKAP5, PARD6B, OLAH, PMCHL1, NRBF2, ADAMTS20, ZDHHC3, SHCBP1, RND2, OR3A1, MOS, VPS33B, NECTIN1, ZNF674, SSR1, CDKL5, DELEC1, DPH5
